FAM136A
Homo sapiens, Harmonizome dataset CM4AI KOLF21J CRISPRi Gene Perturbation Atlas

family with sequence similarity 136, member A.  (NCBI Entrez Gene Database, 84908)

Set type: gene perturbation
Association: gene-gene perturbation associations by differential expression of gene A following perturbation of gene B
Measurement: gene expression by RNA-seq

Increased expression (205):
GRM6, PTTG2, LOC390937, SRL, TMEM212, FGF21, PARP3, CDH5, COLEC10, ATP13A5, PCDHA8, SCRT2, LRIT3, NPIPB9, C10orf67, VIT, PCDHB11, ARL5C, DMP1, SDR9C7, ZNF467, DLL4, NPIPA8, C1GALT1C1L, HBB,
CPLX1, CHRNB2, SPACA7, LHX6, GNAT2, PTGER2, TM4SF1, CNTNAP4, WT1, GJB3, HBA1, PLCH2, ADAMTSL2, SFTPB, DNASE2B, AWAT1, AWAT2, DNAAF6, CFAP206, CABCOCO1, TBXT, ALPG, VSIR, STING1, CES4A,
CFAP299, H2BC12L, SPMIP11, SPMIP7, LOC114841035, SPEGNB, FAM237A, LRRC8C-DT, H2BK1, C17orf113, OR2T8, C1QTNF9B, SASH3, UTS2, S100B, RASAL3, PRR18, KCNT1, C1QL2, TPTE, LRRC72, PNPLA1, RPL21, LY6H, ARL14EPL,
SYT15, RNF183, DYNAP, SOAT2, ACE2, SPMAP1, PKHD1L1, CD248, ECM1, CBX4, DBX2, COX6A2, LST1, MSTN, TTC9B, TRPM2, BAHCC1, SULT1C3, ISLR, ZBED6, SMYD1, CPZ, C11orf91, CDHR5, TAS2R50,
EHF, KAZALD1, OR1M1, WFDC6, NPFFR1, CD53, PCDHGB4, GP1BB, APOH, SMIM22, RTN4RL1, PPP1R14C, CSF1R, CEACAM20, PGR, EFCC1, MROH2A, ASCL2, PPP1R27, NPY2R, CLEC2A, APOA5, CCDC178, ITGAL, SLC6A20,
GDPD3, TGM6, C8B, LRRC15, BPIFC, GABRG1, TMPRSS12, RNF148, PRPH, PF4V1, IL9R, ATP6V0A1, GSTCD, CALY, ARRDC2, FXYD6, RPS12, HDX, RSL24D1, EEF1AKMT1, CCT6A, OGFOD3, FAM131C, TMEM272, LINC02983,
WHR1, CAGE1, TNXB, TC2N, PRICKLE3, RPL39, LZTS1, CCDC66, POFUT3, SMAD3, DPM1, ARNT, GABBR2, PCDHA12, MMP20, MOCOS, ADRA2A, HERC3, VAMP2, ANAPC2, FRAS1, RPS27, ZNF22, H2BC18, HERPUD1,
VWCE, LDLRAD4, BHLHE40, ITFG1, NAPSA, GPR162, CCDC68, SUGT1, EMD, ZBTB7B, CCNL1, DNAH7, FMO5, RAD51AP1, LAMTOR3, LRPPRC, SRSF6, POLG, TMEM187, MYG1, ZSWIM9, STX3, PSAT1, GAS2, PARPBP,
NDUFB1, LGI4, HHIP, GTSE1, RCN3

Decreased expression (103):
- ACTR3 (actin related protein 3)
- SPTY2D1 (SPT2 chromatin protein domain containing 1)
- MARCHF10 (membrane associated ring-CH-type finger 10)
- PABPC1L2B (poly(A) binding protein cytoplasmic 1 like 2B)
- ZNF750 (zinc finger protein 750)
- P2RY8 (P2Y receptor family member 8)
- DNAAF19 (dynein axonemal assembly factor 19)
- AZU1 (azurocidin 1)
- LIX1 (limb and CNS expressed 1)
- WFDC8 (WAP four-disulfide core domain 8)
- GLRA1 (glycine receptor alpha 1)
- PEAR1 (platelet endothelial aggregation receptor 1)
- DGCR6 (DiGeorge syndrome critical region gene 6)
- SPINK13 (serine peptidase inhibitor Kazal type 13)
- KCNH1 (potassium voltage-gated channel subfamily H member 1)
- TSKS (testis specific serine kinase substrate)
- LCP2 (lymphocyte cytosolic protein 2)
- SLITRK1 (SLIT and NTRK like family member 1)
- C22orf42 (chromosome 22 open reading frame 42)
- KIRREL2 (kirre like nephrin family adhesion molecule 2)
- SMPD1 (sphingomyelin phosphodiesterase 1)
- PRRT1B (proline rich transmembrane protein 1B)
- PRDM16 (PR/SET domain 16)
- AANAT (aralkylamine N-acetyltransferase)
- CLCF1 (cardiotrophin like cytokine factor 1)
- SLC22A8 (solute carrier family 22 member 8)
- AVP (arginine vasopressin)
- NYX (nyctalopin)
- SLC22A9 (solute carrier family 22 member 9)
- DHRS1 (dehydrogenase/reductase 1)
- ABI3 (ABI family member 3)
- DNAJC12 (DnaJ heat shock protein family (Hsp40) member C12)
- TIPE3 (TNF alpha induced protein 8 like 3)
- MCCC1 (methylcrotonyl-CoA carboxylase subunit 1)
- OCA2 (OCA2 melanosomal transmembrane protein)
- OLFM3 (olfactomedin 3)
- RIGI (RNA sensor RIG-I)
- RABL2A (RAB, member of RAS oncogene family like 2A)
- NIPA1 (NIPA magnesium transporter 1)
- ARHGAP26 (Rho GTPase activating protein 26)
- PP2D1 (protein phosphatase 2C like domain containing 1)
- CLPX (caseinolytic mitochondrial matrix peptidase chaperone subunit X)
- MRO (maestro)
- L3MBTL2 (L3MBTL histone methyl-lysine binding protein 2)
- CLIC2 (CLIC family member 2)
- C1orf167 (chromosome 1 open reading frame 167)
- UBQLN2 (ubiquilin 2)
- FAM227B (family with sequence similarity 227 member B)
- TIMCC (TIM double twin CX3C motif chaperone)
- AQP11 (aquaporin 11)
- B4GALNT4 (beta-1,4-N-acetyl-galactosaminyltransferase 4)
- KLHL42 (kelch like family member 42)
- POLA2 (DNA polymerase alpha 2, accessory subunit)
- SCAF1 (SR-related CTD associated factor 1)
- PHLDB2 (pleckstrin homology like domain family B member 2)
- ESYT1 (extended synaptotagmin 1)
- RAD51C (RAD51 paralog C)
- SNPH (syntaphilin)
- EFEMP2 (EGF-like fibulin extracellular matrix protein 2)
- IL4I1 (interleukin 4 induced 1)
- RALYL (RALY RNA binding protein like)
- SLC37A1 (solute carrier family 37 member 1)
- USP40 (ubiquitin specific peptidase 40)
- UNG (uracil DNA glycosylase)
- STAP2 (signal transducing adaptor family member 2)
- ARMC9 (armadillo repeat containing 9)
- TMEM14C (transmembrane protein 14C)
- C10orf88 (chromosome 10 open reading frame 88)
- FOXO4 (forkhead box O4)
- INAFM1 (InaF motif containing 1)
- C1GALT1C1 (C1GALT1 specific chaperone 1)
- FN1 (fibronectin 1)
- PACS2 (phosphofurin acidic cluster sorting protein 2)
- FKBP7 (FKBP prolyl isomerase 7)
- KCTD19 (potassium channel tetramerization domain containing 19)
- SLC39A11 (solute carrier family 39 member 11)
- IFT56 (intraflagellar transport 56)
- METRN (meteorin, glial cell differentiation regulator)
- PACSIN2 (protein kinase C and casein kinase substrate in neurons 2)
- FKBP14 (FKBP prolyl isomerase 14)
- KLHL14 (kelch like family member 14)
- GIPC1 (GIPC PDZ domain containing family member 1)
- FEN1 (flap structure-specific endonuclease 1)
- MED7 (mediator complex subunit 7)
- ACSL6 (acyl-CoA synthetase long chain family member 6)
- APOBEC3G (apolipoprotein B mRNA editing enzyme catalytic subunit 3G)
- SULT2B1 (sulfotransferase family 2B member 1)
- SLA2 (Src like adaptor 2)
- ATP10B (ATPase phospholipid transporting 10B (putative))
- C1orf202 (chromosome 1 open reading frame 202)
- GABRR2 (gamma-aminobutyric acid type A receptor subunit rho2)
- NPFFR2 (neuropeptide FF receptor 2)
- TSSK6 (testis specific serine kinase 6)
- NECTIN4 (nectin cell adhesion molecule 4)
- MPC2 (mitochondrial pyruvate carrier 2)
- SLC25A35 (solute carrier family 25 member 35)
- PARD3B (par-3 family cell polarity regulator beta)
- HDAC10 (histone deacetylase 10)
- TMC7 (transmembrane channel like 7)
- PTDSS2 (phosphatidylserine synthase 2)
- MED27 (mediator complex subunit 27)
- NIPA2 (NIPA magnesium transporter 2)
- STIL (STIL centriolar assembly protein)
